Set: FURIN
Species: Homo sapiens
Database: Harmonizome dataset CM4AI KOLF21J CRISPRi Gene Perturbation Atlas
Description: furin (paired basic amino acid cleaving enzyme). This gene encodes a member of the subtilisin-like proprotein convertase family, which includes proteases that process protein and peptide precursors trafficking through regulated or constitutive branches of the secretory pathway. It encodes a type 1 membrane bound protease that is expressed in many tissues, including neuroendocrine, liver, gut, and brain. The encoded protein undergoes an initial autocatalytic processing event in the ER and then sorts to the trans-Golgi network through endosomes where a second autocatalytic event takes place and the catalytic activity is acquired. The product of this gene is one of the seven basic amino acid-specific members which cleave their substrates at single or paired basic residues. Some of its substrates include proparathyroid hormone, transforming growth factor beta 1 precursor, proalbumin, pro-beta-secretase, membrane type-1 matrix metalloproteinase, beta subunit of pro-nerve growth factor and von Willebrand factor. It is also thought to be one of the proteases responsible for the activation of HIV envelope glycoproteins gp160 and gp140 and may play a role in tumor progression. This gene is located in close proximity to family member proprotein convertase subtilisin/kexin type 6 and upstream of the FES oncogene. Alternative splicing results in multiple transcript variants. [provided by RefSeq, Jan 2014] (NCBI Entrez Gene Database, 5045)
Set type: gene perturbation
Association: gene-gene perturbation associations by differential expression of gene A following perturbation of gene B
Measurement: gene expression by RNA-seq

Increased expression (201):
ALPG, EXTL1, CCR6, NR4A3, SAMD8, APOBEC3H, NANOS3, CA9, MTTP, CLEC4D, MEIOB, TTLL13, GARIN6, ACSS1, SPAG8, PDE6A, C17orf107, SULT6B1, LAPTM5, TMEM151A, TM4SF1, PCDHB7, HES7, NDST4, CELA3B,
RCOR1, MYBPHL, ENTHD1, ZNF208, KDELR2, SLC26A9, PCDHGB3, ADH1B, KCNU1, INTS5, GRP, MRC1, BMP3, PRDM13, KRT78, TBATA, EPCIP, TCP11, F2, OR1L8, GIMAP8, MFAP5, SOWAHB, TLX3, PDZD9,
SIX2, GJA3, TYROBP, CD300LF, TAF9B, OR6F1, RSPH4A, FNDC9, ADRB3, TNFSF8, DDC, ARX, SERTM2, H3C3, CFAP107, ELOA2, SLURP2, DERPC, CCDC9B, ERVW-1, HNRNPCL1, GATA3, SCRT1, SCN10A, HPR,
TNFRSF14, DMP1, ACTL10, KLF10, TBX20, BHLHA9, TPTE, TUBA4B, MOV10L1, LRRC71, STARD6, CCR9, KLRF2, APOBEC4, MYH13, TMEM238L, PDK4, OR2V2, ARR3, RSPH10B2, EFCAB9, CST7, OR56A4, NIM1K, RSAD2,
ZNF132, CCL25, CCDC154, PCDHGB5, APOF, TIGIT, ZP2, KRT17, TSPAN32, CYSLTR1, CYP2A6, LAMB4, ABI2, ABLIM3, FAIM2, OR13G1, RGS8, LHX2, SLC38A3, PRSS37, DMRT1, ITGB2, C8orf89, RGCC, TEKT2,
PCDHGA4, CPA2, WFDC6, DBX2, ART1, GRM6, PITX2, ANXA2R, SLC34A3, TMEM215, WFDC11, DNAH8, OPN1LW, PRG2, DBH, NLRP6, NLRP5, CD80, AMER3, FUT6, SOST, HOXB7, PPEF2, FGF10, GALNT15,
PLGLB1, APOL1, TBXA2R, CCDC184, C2orf72, SNRNP48, TPX2, IGF2BP1, GDPD3, TJAP1, BMPR2, PANO1, GPR20, BTLA, CMBL, CAV1, ALKBH1, SAFB, EFHD1, PCDH10, ATP5PD, PROM1, FBXW7, YAP1, H2AJ,
CDHR3, COPG1, MTHFR, CENPX, PPM1N, PHF8, COL11A1, DZANK1, PPM1D, ACVR1, PRPS2, CST6, PPP1R16A, GSAP, A2ML1, DLAT, C11orf98, C1orf159, SLC35B3, RBX1, B4GAT1, CCND2, CPXM2, ZNF112, CCDC149,
LARP6

Decreased expression (106):
PLA2G4A, PKP3, SUSD5, IFI35, KIFC3, PLEKHB2, ZNF595, DLX4, PIK3C2B, GPER1, CALHM2, OLIG1, ASB18, CD302, APH1A, NBPF10, IDI1, CPXM1, DLG4, FZD4, SPX, NMUR1, SLC28A2, KLLN, CCER2,
KLHL6, NUDT18, GMNC, MMP28, C19orf67, AJM1, AANAT, TMPRSS6, HAL, TFEB, ADGRG1, NR1I2, PRB4, SYCP2, LOX, LOC124902436, SLC6A18, SLC6A3, PGAM2, GDNF, C1QTNF12, CRYBB2, PARP15, SLC47A1, PRH2,
TBPL2, DCDC2B, NPFFR1, SVOP, GOLGA6A, PTPN7, LYPD1, MEF2C, WDR53, PDLIM3, TRMT13, ADRA2B, JADE1, DEF8, SLC17A7, FOXO3, FSTL1, FBRSL1, STT3B, FBLN7, HSD11B1, FAM234B, COPZ1, IAPP, ZNF408,
GRM3, POU5F1B, FAM32A, PPP4R3A, RBM4B, CLEC16A, PTPN23, PIK3CD, ZNF286A, TPBG, PPP2CB, FTL, ADAM12, CECR2, NBPF9, RPL27A, EIF2AK1, GRK4, CHD4, DEDD, ACRBP, TRABD2A, LRRC8E, CAPN14, CCDC175,
RANGRF, GNPAT, GEMIN4, VSTM5, NAA10, MSRA
